Silenced gene: ANKRD16
Species: Homo sapiens
Database: CM4AI KOLF21J CRISPRi Gene Perturbation Atlas, Harmonizome

Up-regulated genes (225):
DRICH1, MAP3K6, MAGEA2, MPZ, FCAR, H2BK1, LRRC71, LRRIQ3, VTCN1, WFDC12, NAXD, FGFBP3, H3-7, ENDOD1, PGA5, SLC2A3, SLC38A3, PRG4, F2RL3, PAPSS1, C15orf62, GPR151, SLC37A2, TRIM74, GPR142,
UBE2G2, LMNTD2, CNTNAP5, ROM1, CABP4, SSTR1, CAPN8, ZNF3, PALMD, ITGAX, TSNARE1, C22orf42, ISLR2, SLC22A17, DUSP2, S100A1, IL1RN, AWAT2, SLC7A4, PTGS2, ADRA2A, DPRX, GIMAP8, BOLA2, RAET1E,
PPDPFL, IQCF3, OR6J1, TARBP1, PLG, TMEM207, SLC26A6, LZTFL1, SPINK8, OR56B1, PALM, MMP20, SLCO1B3, GPR62, TMEM248, SPRR2A, ZDHHC17, TREML4, FOXD1, GAGE10, OR5H6, PTGDR2, LMOD3, LAMB3, PRF1,
ACSM4, VAV3, MINAR2, ITGB3, ELANE, GP1BB, FAM153A, CTU1, CDCP2, KLHL6, FRAS1, SIGLEC1, ANXA1, PTP4A1, IL12RB1, UPF1, LCN1, FAM177B, SLC25A2, FCN3, ESPNL, C6orf163, KCNK16, GGN, MYO7B,
UCHL3, OXT, NKX2-2, NR1H4, NR0B1, SLC28A2, KLK7, MAB21L3, GOLGA8N, GLYATL3, NEBL, ZNF726, AQP1, ANKRD63, UGT1A8, FOXA2, ATOH1, RRAD, SULT2A1, GPR83, HS3ST6, MED12, AKT2, FOXC1, FOSB,
PAGE2B, EVPLL, CAPN2, TTC36, CCDC117, CCDC9B, ADAMTSL5, GARIN1A, OTOF, LY6G6D, GPR37L1, SCPPPQ1, OR2B11, PRDM13, SOX1, NLRP5, ITGA8, TMEM156, WNT1, MYH13, CFDP1, TICAM1, VMO1, CARNS1, NXPE2,
LCP2, CHPF2, RAB7B, HBA1, OR5A1, GOLGA6C, ENTHD1, STAG3, COL9A2, GPR150, PANK1, AQP7, OR5B2, C11orf42, CHRNB3, ADGB, SOX3, HIC1, C18orf63, SERINC2, FAM20A, CALHM3, TLE3, VN1R2, AMIGO3,
DUOX2, NXPH4, GH1, CFAP184, TMED6, FAM240C, SYTL2, INVS, KCNIP3, PCDHB6, PRR15, USP50, SCGB3A1, WNT16, TDRD10, MORC1, PLA2G4F, CLDN5, SMIM9, TRAPPC9, TAS2R43, KIF2B, HTRA4, LY6H, ARV1,
SPRN, PPP1R14D, INHA, TRIM72, GOLGA8M, GCKR, MYEF2, CEACAM20, LOC730098, ALDOB, TIMD4, CTNNA1, GDPD4, EXOC3L1, PTTG2, CHIT1, SLC17A3, GATA2, NCBP1, PSMC6, ADGRE3, EML6, IL16, POU4F1, MAGED4
